Gene set: CPC004 A375 6H-na-tosyl-phe chloromethyl ketone-10.0
Species: Homo sapiens
Database: Enrichr library LINCS L1000 Chem Pert
Set type: genes differentially expressed after treatment with a drug or compound
Resource: https://clue.io/

Up-regulated or higher (40):
DICER1, DENR, ITFG1, ZPBP, HEMK1, BAG4, CDH3, DSG2, ZNF839, CASKIN2, HECW1, ZNF93, IVD, TFDP1, ZRSR2, ST8SIA2, IGHM, BTF3P11, ERLIN1, CLN3, CDHR1, POLR1HASP, EPS15, LYRM1, EP300,
MPC2, ZNF84, ZNHIT1, ZP2, KAT7, ABR, ZSCAN12, CGREF1, ZYX, SMC1A, ZZEF1, ZNRF4, HERC6, PTK2B, UTP25

Down-regulated or lower (48):
ADRA2B AK2 AKAP13 ALDH3A2 ANKRD10 ARHGEF18 CCDC91 CCL18 CD163 CD84 CDK10 COPS7B COPS8 COX7A2 COX7B CPNE3 CREBBP CREBZF CSGALNACT2 CTNNA1 CTTN CYP3A43 DDR2 DIPK2B DNAJC2
DPYD DSCR4 EYA2 FAM234B FOXF1 GHITM HFE HLA-DMA IDH3G KATNA1 LINC01565 NQO2 PARP1 PREPL PUM2 RREB1 SULT1E1 SYPL1 ZNF821 ZWILCH ZWINT ZXDB ZXDC
